LJP005 HS578T 24H-YM-201636-3.33
Homo sapiens, Enrichr library LINCS L1000 Chem Pert

Set type: genes differentially expressed after treatment with a drug or compound
Resource: https://clue.io/

Up-regulated or higher (76):
AKR1B1 PHKA1 CTSA BHLHE41 MAB21L2 CD55 RNF128 ANK2 HLA-DQA1 TSC22D3 CCNG2 FOXO4 PTN VAT1 GPX3 RGS1 SRPX MAP4K4 GNPDA1 MYO6 ALOX5AP RAB31 CYP51A1 NAV2 SQLE
CXCL8 MSMO1 GALNT11 UCHL1 ZNF91 DDX17 DAPK1 FAM30A LIPG IDI1 GAS1 WASL ABCC3 FOXD1 DUSP22 CHI3L1 OBSL1 CDH6 IFI6 CHST2 DUSP5 NOTCH2NLA LSS NSDHL S100A14
VCAN MTSS1 TMEM97 LDLR GATA3 FLRT3 KLK10 EBP GRN SERPINE2 TM4SF1 CEACAM5 BCL2A1 INSIG1 NEU1 SCD PROM1 NPC2 HMOX1 HMGCS1 AMDHD2 ASS1 FDFT1 HMGCR YPEL5
KCNJ15

Down-regulated or lower (48):
CFH, NKX3-1, MYCBP, KRT81, COL5A1, DPT, LTF, SLPI, TSPYL5, CAV1, PLS3, SORBS1, TFRC, HLA-DQA1, CAPN1, CES1, F3, POLE2, HGD, APOD, TGFBR2, FAM107A, CLU, AK4, GPM6B,
SERINC5, DTL, KIFBP, BIRC3, DKK1, ALDH1A1, TCN1, AMFR, CSRP1, PLOD2, BNIP3, RFC2, CSRP2, SNRPE, EDN1, ID3, TF, CCN1, MCM10, PSME2, RPL38, ALDH2, DNAJC9
